Set: MGS26 Murine hindlimb age56d mdx v ctl PMID 12874102
Species: Mus musculus
Database: Enrichr library SysMyo Muscle Gene Sets
Study: PMID:12874102
Set type: genes differentially expressed in disease samples or models against controls
Resource: http://sys-myo.rhcloud.com/

Up-regulated or higher (350):
Tgfbi, Adgre1, Cnn3, Manf, Plac8, Myog, Fap, Nid2, Cyfip1, C3, Rpl3, St8sia4, Peg3, Tpt1, Atp6v0e, C1qa, Col6a1, Top2a, Ptpn1, Klf6, Spg21, Gm10123, Rnf149, Ptgr1, Csrp2,
Cd52, Cd63, C1qc, Cd74, Clta, Ankrd1, S100a11, Rrbp1, Degs1, Mpp1, Tram1, Cpt1a, Mup4, Atf3, Hif1a, H2-K1, Ddx17, Myl4, Mmp3, Gmfg, Actg1, Vkorc1, Gatm, Ctsc, S100a13,
Bgn, P2rx4, PPIBSMARCD2, Tubb5, Ninj1, B2m, Asl, Atp5f1c, Napsa, Ctsa, Ogn, Plk4, Serping1, Akr1a1, Wipf1, Wfdc21, Itm2c, Ccl6, RNASE4MACF1, Sparc, Ctsb, Col6a3, Islr, Igfbp6, Tmsb10,
S100a6, Clic4, Hp, Cdkn1a, Rgs10, Tfpi2, Anxa1, Itgb2, Ctsz, Cma1, Sec61a1, Anxa3, Hsp90b1, Tmem176a, Litaf, Cdk14, Lyl1, Cfh, Mup5, Chrna1, Ccl8, FXYD5TEP1, Dock2, LGALS3SHISA5, Rnh1,
Actr3, Maged2, Lgmn, Tubb2a, Cks2, Faap20, Mob1a, Serpinf1, Hmgb2, Gpr137b, Abracl, Ncf2, Acta2, Capg, Marcks, Ifitm3, Rpn2, Sox1, Plin2, Ywhaq, Msn, Ptprc, AI607873, Ptbp3, TXN1DSTN,
Fstl1, Arpc2, E2f8, Pnp, Pltp, S100a10, Timp1, Anxa5, Cox6a1, Tubb6, Spp1, Cd48, Ctss, Pdia3, Serpinb6a, Basp1, Asah1, Ostf1, Tuba1b, Prdx4, Eif1a, Dpt, Crip1, Rasa3, Clu,
Apbb1ip, Mpeg1, Arl4c, Errfi1, Coro1c, Tpm4, Col3a1, Mmp12, Pttg1ip, Lilrb4b, Gnai2, Ifi204, Zfp36l1, Pclaf, Emp3, Itm2b, Mgp, Kdelr3, Lmo2, Myadm, Mrc1, Tuba1a, Cmtm3, Ptger4, Ccl9,
H2-DMb1, H2-Ab1, H2-Aa, GM9844CYTIP, Aldh9a1, Pdpn, Akr1b8, Lyz1, Ralgps1, MYH3SERP1, Rgs19, Lcp1, Cd93, Rrad, Arf4, Ptpn6, Gas1, Fbn1, Otud5, Tnnt2, Cxcl12, Mki67, Cfp, Soat1, Psat1,
Col1a2, Eps8, H2-Eb1, Cyrib, Plp2, Dap, C1qb, Man2a1, Runx1, Anxa4, Spsb1, Stab1, Rassf5, Evi2a, Gns, Cyb5r3, Fndc3a, Tmed3, Rbm3, Actc1, Ccr5, Ywhah, Npc2, Actn1, Serpina3n,
Rcn1, Sh3bgrl, Col6a2, Ctsl, Ppic, Gpr65, Postn, Pdk3, H2-D1, Gnb1, Atp6ap2, Cavin3, Atp5if1, Lst1, Smc4, Iqgap1, Ugdh, Cxcr4, Lat2, Spi1, Slfn2, Sat1, Eln, Anpep, Man1a,
Slc39a6, Hspa5, Serpinh1, Ctsh, Pstpip1, Ccn2, Abca1, Lamp2, Map3k1, Srpk2, Cd47, Gusb, Vcam1, Skap2, Cd68, Dynll1, Il10rb, Folr2, Sgpl1, Tuba1c, Psmb8, Apobec1, Man2b1, Adam8, Rbm39,
Tyrobp, Ly86, Lox, Pdgfra, Atp1b3, Sdcbp, Il13ra1, BC005537, Cd53, Ccr2, Ahnak, Col4a1, M6pr, Clec4d, Hsd17b11, Ifi30, Coro1b, Ppia, Cd14, Pbx3, Lsp1, Tsku, Ppp2r5c, Srsf9, Col5a2,
Trim59, Ms4a6b, Dab2, Pld4, Rbms1, Cpeb1, Ptma, Adipoq, H2-Q1, Arpc3, Actr2, Fdft1, Arf6, Pld3, Dck, Laptm5, Fyn, Mfap5, Ctla2a, Mgat2, Pros1, Sirpa, Elovl5, Rgl2, Lamb1,
Crtap, Osmr, Apod, Slc66a3, Hnrnpm, Anxa2, Tkt, Tnfaip8, Cdkn1c, Col1a1, Ugcg, Plp2rt, Rgs2, Klf4, Slc11a1, Fbln2, Tmem176b, Erp29, Cyba, Blnk, Tceal9, Csf1r, Acly, Atp6v1a, Socs3
